Tranylcypromine
Homo sapiens, Enrichr library LINCS L1000 Chem Pert Consensus Sigs

Set type: genes differentially expressed after treatment with a drug or compound
Resource: https://maayanlab.cloud/sigcom-lincs/#/Download

Up-regulated or higher (247):
TUBB6, DNAJB1, TOX, CRIP2, KDM5D, MUC1, GAL, LMNB1, ZDHHC6, LIG1, VCAM1, EIF1AY, AKR1B1, PTTG1, LGALS3BP, MYBPC1, POLE2, FABP7, TOP2A, SYNM, PKIA, STMN1, GATM, ATF3, BEX1,
AK4, LSM2, THYN1, TSPAN8, TUBB2A, PLAAT3, GALNT12, PPP1R1A, IRF1, GAP43, PLAUR, SPAG5, CHAC1, HMGB2, MAPK13, MAB21L2, SORBS3, ERAL1, QDPR, PTX3, C3, MAN1C1, ADA2, FXYD6, CYBA,
HOXB7, CXCL14, SPRED2, COBL, TM4SF1, G3BP1, RPS4Y1, PCOLCE2, SLC4A4, EPCAM, TIMM9, DLK1, CCL19, UBR7, MAD2L1, HPRT1, GPX3, MT1F, PSIP1, TRIP13, CRIP1, EIF5A, ITGB4, CCL2, PNMA2,
FABP5, PLAC8, CD320, MYBL1, TIMM17B, SSR3, TK1, FAR2, JCHAIN, BIRC5, LSM3, ID1, NMI, UBE2C, AOC1, EAF2, AKAP12, MT2A, RGS4, LMO3, ODC1, IDO1, LPAR1, KCNJ16, COX16,
CRABP1, PLAAT4, MT1G, TXNDC9, PIMREG, ACAT2, PLGRKT, SCG2, NETO2, HMMR, DEPP1, TPD52, BATF3, CBR3, MT1H, HILPDA, HMGA1, PSMB9, POLB, KRT8, CFH, COX17, MCM2, CAV1, NPY,
CDK1, SLC15A2, NES, KLF2, CDKN3, S100B, LXN, PDE1A, DLGAP5, CXCL10, GPRC5A, UCHL1, TFPI, DIRAS3, IGFBP5, CD58, FCGBP, ABLIM1, SLC37A4, NET1, PHF11, OXCT1, CAPG, DUSP5, NRN1,
TMEM176A, JUN, FKBP3, MYL6B, UPP1, CDC20, FOLR1, SELENOW, ENO3, HTATIP2, COL4A3, IFI6, F3, DCK, GINS2, MT3, CD38, RNASEH2A, SCRG1, TMEM223, KRT19, HNRNPL, APOBEC3B, ISG20, CNR1,
SLC25A4, IFIT5, PSRC1, TSPAN4, GTPBP8, SMAGP, DACT1, PTPRN2, SFN, EFEMP1, COL2A1, RCAN1, TPX2, RFC4, SNRPG, GSTO1, HOPX, ZWINT, BIRC3, RPA2, PROM1, ICAM2, MCM5, TMEM106C, VRK1,
SLC39A4, EFHD1, JPT1, IFIT1, EBP, ANK3, KRT7, GCH1, CCNB2, TIPRL, BANF1, CLU, FOXM1, LMO2, BIN1, HAMP, PNP, GMDS, TRAF1, SLN, CXCL9, CKS2, CHEK2, DKK1, UBE2D4,
IMPA2, ADGRE5, RACGAP1, ADIRF, KIF4A, PLK1, FSCN1, ATP6V0E2, TMT1A, SNX11, TECR, MT1M, IFI35, GLDC, MET, MT1HL1, MALL, ATP8A1, DUSP22, SAP30, SDC4, IL2RG

Down-regulated or lower (247):
ABCG1, ABHD4, ACKR3, ACSL1, AHNAK, AKR1C1, AKR1C2, AKR1C3, ANGPT2, ANGPTL2, APPL2, ARHGEF3, ARID5B, ASAP1, ASXL2, ATXN1, ATXN7, BCL6, CALD1, CBLB, CCDC170, CCDC69, CD36, CD44, CD55,
CD93, CD99, CDC50A, CDS1, CEBPB, CELSR1, CEP350, CES1, CHD4, CHD9, CHST1, CKAP4, CLC, CLCA2, CLEC2B, CMTM6, COL11A1, COL15A1, COL18A1, COL4A5, COPA, CPA3, CRABP2, CRISP3, CRK,
CSAD, CST1, CTSK, CUX1, DAB2, DDX3X, DHRS2, DKK3, DVL3, DYNC1LI2, EDEM1, EDNRA, EDNRB, EHD3, EIF3A, ELOVL5, ESR1, ETNPPL, EXOSC4, FABP4, FAM50A, FAP, FCER1A, FGG, FOXO1,
FRY, GAB2, GABRE, GAREM1, GAS6, GASK1B, GCLC, GNAI1, GPNMB, GPR87, GREB1, GREM1, HBP1, HECA, HIPK1, HP, HSP90B1, HSPA9, HYOU1, IFI16, IGF1, IGF2R, IL17RA, INSR, IRS1,
ISCU, JAK1, JMJD1C, KAT6A, KCNK1, KCTD3, KDM5B, KDR, KIF5B, KTN1, LAMA4, LBP, LCN2, LEF1, LEPROT, MAF, MAP4K4, MAP7, MAPKAPK2, MARCKS, MBOAT7, MED1, MED13, MEIS1, MEIS2,
MERTK, MMP11, MMP12, MMP2, MMP3, MN1, MNDA, MOCOS, MPPED2, MXI1, MYH10, MYO1B, NAMPT, NBPF10, NCF2, NDRG1, NFATC3, NOTCH2, NOTCH2NLA, NPIPB3, ORM1, OSR2, P4HB, PALLD, PAWR,
PCMTD2, PDGFD, PDZD8, PDZK1IP1, PDZRN3, PHACTR2, PIEZO1, PIEZO2, PKD2, PLCB1, PLEKHA5, PPP2R5E, PRCP, PSAP, PSME4, PTPRG, PXDN, QPCT, RAB11FIP1, REV3L, RGCC, RPS6KA5, RSF1, S100A12, S100A7,
S100A8, S100A9, SCD, SCGB1D2, SCGB2A1, SCGB2A2, SCPEP1, SDC2, SEC63, SEMA3C, SEMA6A, SERINC1, SERINC5, SERPINA5, SESN1, SF3B1, SFRP4, SGK1, SH3BP5, SHB, SLC12A2, SLC26A2, SLC30A1, SLC39A6, SLC7A11,
SNAI2, SNCA, SNX1, SPON1, SPON2, SPRR3, SPRY1, SRP72, STAP2, STC1, STON1, STUB1, STX3, TBC1D9, TBX3, TCF4, TCN1, TENT5A, TFAP2C, TFF1, TFPI2, TGFBI, TGFBR2, TIMP3, TPD52L1,
TPP1, TRIB3, TRPS1, TUG1, TWIST1, UBR5, UBXN7, USP7, VAT1, WDR19, WDR26, WIPI1, WNT5A, WT1, ZC3HAV1, ZCCHC2, ZFP36L1, ZKSCAN1, ZMAT3, ZNF12, ZNF516, ZNF91
